Organism: Homo sapiens
Source: Enrichr library LINCS L1000 Chem Pert
Set type: genes differentially expressed after treatment with a drug or compound
Resource: https://clue.io/

Up-regulated or higher (146):
AAK1 ABCD3 ABR ACO2 ADAP1 AFF1 AGER AKAP13 ALDH4A1 ALDH9A1 AMOT ANGPTL8 ANK1 ANKRD49 APOE ARG1 ARL4A ARSD AURKA BTF3P11 C21orf91 CA3 CAMP CAPN10 CBLL1
CCDC177 CCDC25 CCKBR CCND2 CGA CHRM3 CHRNA2 CLEC1B CLK2 CNTN2 COMMD4 COX7A2 CRLF1 CRYZ CUL5 CYP2E1 CYTH2 DCAF11 DCAF6 DDB2 DECR2 DGCR6L DICER1 DOCK6 DRD3
DTL DTNA EAPP EHD2 EI24 ELAVL2 ELOVL6 ENC1 EPS15 ERG28 ETV2 EXD3 FAH FAM163A FOXL1 FOXN3 GFPT1 GMFB GNL3L GREM1 GREM2 H2AC11 H2BC4 HADHA HAVCR1
HIPK2 HLA-F-AS1 HNRNPDL HSPA1L HSPH1 HTR3A HUNK HUS1 IDUA IFNGR1 IFT122 IFT74 IFT81 IGHM INTS9 ITGB1BP1 ITPR1 IVD KCND2 KLK2 LDB1 MAP2K5 MAP3K7CL MAPK14 MAPRE3
MARS1 MELK MPC2 NPM1 NPM3 NPR2 NPR3 NR1H2 NR4A3 NRG1 NSUN5 NSUN5P1 NTRK1 NUP42 ODR4 P2RY2 P4HA2 PAGR1 PIP4K2A PNP PPIA PPP1R14D PRPF40A PRX PSG3
PTPN12 PYCR3 PYY RAD50 RECK RTN3 SASH3 SEC63 SHB SMYD3 STXBP1 SUGCT SULT1E1 TADA3 TAF1A TAF1D TAFAZZIN TGM3 TIMP3 WDTC1 YIPF1

Down-regulated or lower (300):
ARHGAP32, DEGS1, KHDC4, RUVBL1, ARHGEF2, FOXO3, WASF3, TRAM2, ACYP2, APPBP2, FAM215A, ADAM23, CYP3A43, EIF5A, BRD3, FNDC4, AKT1, ARHGAP25, CHRNG, GMIP, BICD2, ABLIM1, BET1, AQP1, ASNS,
KCNJ5, GMPR2, ARAP3, AMFR, BDH2, AKIRIN2-AS1, ALOX12B, NDUFS3, KIF14, ITIH3, AP4S1, CLDN7, CALU, AKAP6, CUL4A, COL16A1, CHMP1B, GCAT, ATP2C1, CDKN2D, PLS1, OXCT1, STAT5B, FXYD5, C1orf159,
GFER, DOCK5, BBX, ELF5, SATB1, HOXB8, COL10A1, CDKL5, IKBKE, ASMT, DAXX, ADAMTS7, DDX18, ATP5MJ, H2BC9, FAM50A, NPRL3, PSMG1, IL4R, FMO2, TERF1, POU4F3, FRMPD4, PRAMEF11, ASB1,
GUCY1A2, GULP1, TWF2, GK, CADM4, ERAP1, HPCA, CAPRIN1, NALF2, JMJD6, GFPT2, NRXN2, TDRD3, IL6, HCN2, DLD, AOX1, PTPN1, CNPY2, H2AC8, EPN1, ANKLE2, GNAS, CHN2, TIMM17B,
NUMA1, SH3BP5, HAMP, TCERG1, BHLHE40, ALX3, ANO10, EAF2, UBOX5, ABHD5, KLF9, CPS1-IT1, BNC1, ARMC9, ARHGAP22, CDV3, COL4A6, CHAT, PLXNB2, CD320, ADCY2, CD69, ANO2, AP1S2, PIGB,
PTMA, HLA-DMA, CCDC144A, GNPDA1, CYP3A7, F11R, AASS, ATXN7L1, YJU2, ATP8B4, GFI1B, APP, FKBP1A, PTPRC, CDH10, ITPR1, CLEC7A, EED, PEBP1, ARHGAP26, NENF, RAB11FIP2, ADAM12, AMDHD2, CCL11,
APBB2, AMACR, COL5A1, MTERF3, KIAA0753, ADAR, DCUN1D4, FERMT2, BGN, HGD, ASTN1, CEP72, PTPN21, NUDT9, ASIC2, CPN2, CDC40, SMC4, ARSL, ALAD, CLN3, GABPB1, DLX4, CARMIL1, CDC123,
APAF1, BRCA2, GARNL3, AICDA, DSCC1, CARD10, NNT, ATG12, DNAJC1, APBA1, SOX11, ANXA5, DNAJC9, HDAC6, SMARCA4, TFDP1, DICER1, GPX7, CACNB1, FOLH1, FGF18, DYRK1B, GABRG2, GTF2A1, ASB8,
LINC01565, PSME2, ALOX12, IL1B, ELMO1, ACTG1, CROCCP3, CDC16, EPHA3, KCNN2, BCR, GRIN1, C2, HBB, ARL1, POU4F2, CNOT6, ANKHD1, LAMA3, CPNE6, PIK3R4, KXD1, EGFR, RPL23AP7, EIF2B3,
DBN1, CAD, CD86, EPHA2, CDK2, RRP8, NTRK2, ATP6V0C, EHMT1, ESRRA, FAM149A, FAM149B1, DDR1, EIF2S2, BPI, CA14, BOP1, RAB31, GYG2, BHMT, ADGRE5, GABRA5, FAM153A, CENPS, CDC14B,
RFC2, CPS1, CDH18, ASAP3, PRDM2, DNAH9, ADAM22, BCLAF1, EPS8L2, CA4, FOXG1, SACK1E, AP1S1, CLIP2, ARL3, ARID1A, ARHGAP11A, CYP2D6, HFE, GTF3C2, NALF1, PUF60, CEP97, ARMC8, FRAT2,
ARIH2, ARHGAP19, BABAM2, FUBP1, EIF1B, LAGE3, CDK17, FXYD3, GATA3, CD6, NPRL2, GPR25, ANO1, MBTPS1, DCAKD, GNB3, NQO2, PTK2, CCL5, PPP1R7, IFNA14, ARHGEF40, ZNF443, CNOT4, ACSBG1

Gene set: CPC006 A375 24H-BRD-K41859756-10.0
